Gene list: LJP007 MCF7 24H-HG-9-91-01-10
Species: Homo sapiens
Database: Enrichr library LINCS L1000 Chem Pert
Set type: genes differentially expressed after treatment with a drug or compound
Resource: https://clue.io/

Up-regulated or higher (71):
AGR2, AKAP12, ALOX5AP, ANXA3, AQP3, AREG, CALD1, CAPN1, CD163, CD24, CD55, CEACAM6, CKAP4, COBL, CP, CPS1, CRELD2, CXCL12, CXCR4, DNAJC12, DUSP4, ERBB2, FABP4, FST, GALNT7,
H1-2, H2AC6, HBD, IER3, IGHM, IGKC, IGL, IRX5, KDELR3, KRT18, KRT7, LAMA3, LAPTM5, LTF, MAGEA3, MAGEA6, ME1, MEIS1, MFAP5, MUC5B, NNMT, NREP, NUCB2, PERP, PLCB4,
PLIN2, PTGES, RBP1, REG1A, S100A14, S100P, SELENBP1, SELENOP, SLC12A2, SLC30A1, SLPI, TCN1, TFF1, TFF3, TMEM45A, TMEM47, TPM4, TSKU, TSPAN13, XIST, YTHDF1

Down-regulated or lower (25):
- PRKCD (protein kinase C delta)
- ANXA2 (annexin A2)
- SPINK1 (serine peptidase inhibitor Kazal type 1)
- FBL (fibrillarin rRNA 2'-O-methyltransferase)
- NEFL (neurofilament light chain)
- TP53 (tumor protein p53)
- ID1 (inhibitor of DNA binding 1)
- CEBPA (CCAAT enhancer binding protein alpha)
- NDRG1 (N-myc downstream regulated 1)
- PDLIM1 (PDZ and LIM domain 1)
- MECOM (MDS1 and EVI1 complex locus)
- GRWD1 (glutamate rich WD repeat containing 1)
- KIF14 (kinesin family member 14)
- CRYBG1 (crystallin beta-gamma domain containing 1)
- S100A10 (S100 calcium binding protein A10)
- PRKCA (protein kinase C alpha)
- CDC42EP3 (CDC42 effector protein 3)
- SEMA3C (semaphorin 3C)
- CEP15 (centrosomal protein 15)
- ID2 (inhibitor of DNA binding 2)
- MYC (MYC proto-oncogene, bHLH transcription factor)
- PAPSS2 (3'-phosphoadenosine 5'-phosphosulfate synthase 2)
- IMPDH2 (inosine monophosphate dehydrogenase 2)
- UGDH (UDP-glucose 6-dehydrogenase)
- CTSH (cathepsin H)
